Set: Ouabain-144 mg/kg in CMC-Rat-Heart-1d
Species: Rattus norvegicus
Database: Enrichr library DrugMatrix
Set type: genes differentially expressed in rat or human cells and tissues after a compound
Resource: https://ntp.niehs.nih.gov/drugmatrix/

Up-regulated or higher (358):
Abcf2, Abra, Acaa2, Acadl, Acp6, Acta2, Adamts1, Adora3, Adra1b, Akr1a1, Alas1, Alb, Amfr, Anapc11, Anapc15, Anapc2, Anxa1, Apln, Apoc1, Apoo, Aqp7, Araf, Arhgap21, Armc10, Asic3,
Atf3, Atp5mf, Atp5po, Baat, Babam2, Bag3, Bag6, Bckdhb, Bhlhe41, Bola1, Bola3, Brox, Btg2, C18h18orf32, Capn15, Carhsp1, Cavin3, Ccl2, Ccl5, Ccnd2, Ccng1, Cd74, Cdh13, Cdipt, Cept1,
Chchd3, Chrac1, Chst10, Cidea, Cisd3, Clic2, Cmbl, Cmc1, Cnn3, Col6a3, Commd6, Cops4, Cops9, Copz2, Coq3, Cox14, Cox17, Cox6a2, Cox7a2l, Cox7b, Cox8b, Crat, Cryab, Csde1, Cstb,
Cxcl12, Cyb5b, Ddit4l, Ddx24, Decr1, Depp1, Derl1, Dgcr6, Dhrs7c, Dnajc15, Dpp7, Eef1b2, Ehd2, Eif2s2, Eif3a, Eif4a1, Emc3, Enc1, Etfb, Eva1b, Faap24, Fabp4, Fam162a, Fam76a, Fam89b,
Fh, Fitm2, Flna, Fmc1, Fos, Foxa3, Gabarap, Gbe1, Gclm, Ghdc, Glod5, Gnb1, Gsta2, Gstp1, Gtf2h5, Guk1, Gypc, H1f0, H2az2, Habp4, Hdac5, Hddc2, HIAT1, Higd2a, Hikeshi,
Hip1, Hmga2, Hopx, Hrc, Hrg, Hspb6, Hspe1, Ibsp, Idh3g, Ier2, Ifrd1, Igfbp5, Il16, Ilk, Inhbe, Ints13, Irf2bpl, Irf7, Isyna1, Itgb1bp2, Jade1, Jtb, Jun, Junb, Kcna2,
Kcnt1, Kdelr1, Khdc4, Klf4, Klf6, Klf9, Kmt2b, Kmt5c, Lamb1, Ldb3, Ldhb, Lgals1, Lix1l, Lmcd1, Lmod2, LOC100125365, LOC100910973, Luc7l2, Lynx1, Macrod1, Mag, Marchf6, Marcks, Mcee, Med1,
Mgp, Mif, Mmp14, Mmp15, Mpc1, Mrfap1, Mrpl18, Mrpl27, Mrpl30, Mrpl32, Mrpl42, Mrpl43, Mrpl45, Mrpl53, Mrps12, Mrps23, Mrps35, Mrps9, Msrb1, Mtarc2, Mybpc3, Mylk3, Nap1l4, Naxe, Ndufa10l1,
Ndufa3, Ndufb10, Ndufb2, Ndufb7, Ndufb8, Ndufs6, Ndufs7, Ndufv2, Nedd4, Nedd8, Nfyc, Ngdn, Nid2, Nit1, Nit2, Nme2, Nrep, Nsa2, Ntmt1, Obscn, Ostf1, Pabir1, Pacc1, Park7, Pdlim1,
Pdlim3, Pdrg1, Pecr, Per1, Perp, Pgap6, Phldb1, Pitpnb, Pklr, Plaat3, Plpp3, Plpp7, Pofut2, Pop5, Popdc2, Ppargc1a, Ppp2ca, Prdx2, Prph, Psma4, Psma5, Psmb10, Psmb3, Psmb4, Psmb7,
Psmc2, Psmc4, Psmd12, Psmd2, Psmd3, Psmd4, Psme1, Psme2, Ptges2, Ptp4a3, Pts, Puf60, Pyroxd2, Qki, Rab29, Ramp2, Ran, Rangrf, Rarres2, Rbmx, Rbp1, RGD1561181, RGD1563521, Rgs2, Rhoc,
Rnaset2, Rnpep, Rpl10a, Rpl12, Rpl29, Rpl32, Rpl35a, Rpl39, Rpl6, Rps11, Rps15, Rps17, Rps19, Rps3a, Rps6, Rpsa, RT1-Da, Rtl8a, Rtn2, Rtn4, S100a13, S100a1, S100a4, Samm50, Sar1b, Selenbp1,
Selenoh, Serf2, Serpina3c, Sert1, Sertad1, Sertad2, Sik1, Slc25a30, Slc4a1ap, Slpi, Smad5, Smtn, Snrpel1, Son, Spink8, Spop, Srgn, Srrm2, Srsf11, Srsf5, St3gal6, Stmn1, Swi5, Tacr1, Tagln2,
Tbca, Tcea3, Tcf4, Tfam, Tgoln2, Timm10, Timm8a1, Timp2, Tle5, Tmem126a, Tmem223, Tmem256, Tmem82, Tnni3, Tppp3, Trak1, Trappc2, Trappc2l, Tsen15, Tst, Txn1, Tyrobp, Uqcc2, Uqcrh, Use1,
Usp14, Usp2, Vps29, Vps51, Xirp1, Ybx1, Zfp36

Down-regulated or lower (242):
Acadvl, Acox1, Acsl1, Acta1, Actn2, Adam10, Adam15, Adnp, Adprhl1, Afg3l2, Agl, Auh, Aifm1, Akt2, Alas2, Alox15, Alpk3, Anp32e, Arid2, Arl8b, Atad1, Atp5f1a, Atp5mc1, Atp5mc3, Atp5pb,
Bcr, Bles03, Bpnt1, Btbd1, Bzw1, C1qbp, C20h6orf136, Calm3, Canx, Casq2, Cav1, Cavin1, Ccdc141, Ccdc47, Ccni, Cd36, Cd63, Cdc42, Cdkn1a, Cep85, Cggbp1, Chchd4, Cisd1, Ckm, Clic4,
Cltc, Clu, Coa5, Copa, Coq10a, Cpeb4, Cpt1b, Cs, Csrp3, Ctbp1, Ctsd, Cycs, Dab2ip, Dcn, Ddx50, Dennd5a, Dlat, Dnaaf9, Dnpep, Dram2, Dsp, Dusp7, Dynll1, Ece1, Echs1,
Egln1, Egln3, Eln, Emc10, Esd, Fat1, Fech, Fermt2, Fhl1, Fhl2, Fth1, G0s2, Gask1b, Gdi2, Gja1, Glul, Golga4, Got2, Gpc1, Hadh, Hadhb, Hipk1, Hk1, Hmgn3, Hnrnpm,
Hprt1, Hspa5, Hspb7, Iars1, Idh3a, Immt, Inpp5a, Itgb1, Ivd, Ivns1abp, Kank1, Kat2b, Kcnk3, Lamb2, Ldha, Ldhal1, LOC120101643, LOC690109, Lrrfip2, Lsm14a, Ltbp4, Lum, Mcrip2, Mdh1, Mfn2,
Miga2, Mims1, Mrpl16, Mrpl17, Mrps5, Mtus1, Mxd4, Myh11, Myl3, Napa, Ndrg4, Ndufb11, Nexn, Nfe2l1, Nlgn2, Nnt, Nptxr, Nudt4, P4hb, Pacsin2, Pcbp1, Pcca, Pde4dip, Pdk4, Penk,
Pfkm, Pgam1, Plat, Plekhb2, Pln, Pnpla2, Pnrc1, Pnrc2, Ppfibp1, Ppif, Ppm1b, Ppp1cb, Ppp1r3c, Ppp2r1b, Prcc, Prdx1, Prodh1, Psma1, Psma6, Ptgr2, Rad23b, Rbbp7, Rcan2, Rela, RGD1564906,
Rhot1, Rnf10, Rnf5, Rpl10, Rpl23, Rps8, Rraga, Rrbp1, Scn7a, Sdcbp, Sdhb, Sdhd, Selenop, Sf3b2, Slain2, Slc12a7, Slc25a3, Slc25a4, Slc35f5, Slc38a2, Snx3, Sod2, Sorbs1, Sorbs2, Sox18,
Sparcl1, Sptbn1, Stard7, Strap, Suclg1, Sugp2, Sypl1, Tagln, Tfrc, Tgm2, Thada, Timm23, Tjp1, Tmcc2, Tmed2, Tmem147, Tmem14c, Tmem38a, Tmem65, Tnni3k, Tnnt2, Tns1, Tpt1, Trim72, Tspan3,
Tuba1b, Tubb4b, Txnip, Ube2b, Ubqln1, Ucp2, Uqcrc2, Vdac2, Vdac3, Vegfa, Wdr13, Wls, Wsb2, Ybx3, Ywhah, Zeb1, Zfp36l1
